Cell-essential genes in OVCAR-3
Homo sapiens, BioGRID ORCS

Genes with a Scaled Bayesian Factor (BF) greater than 0 were identified as fitness genes (hits) for this cell line in this CRISPR screen. The modified BAGEL analysis computed gene-level BFs by the sgRNAs by averaging them instead of summing them. A 5% FDR threshold was used.

Cells: OVCAR-3 (Ovary Adenocarcinoma Cell Line)
Setup: Timecourse, 14 Days
Phenotype: cell proliferation
Library: Human CRISPR Library v.1.1 (CRISPRn, knockout, Cas9)
Format: Pool, negative selection
Genes scored: 17995
Analysis: BAGEL
Hit criterion: Score.1 (Bayes Factor) > 0.0
Study: Behan FM (2019), PMID 30971826

Hits (1387):
IARS1, EIF1AX, XAB2, PSMB6, POLR2G, SPC24, YRDC, WEE1, UBL5, UBA52, TUBG1, THOC2, SRSF2, SPC25, SNRPF, SNRPE, SNRPD3, SNRPD1, SNRPA1, SMU1, SF3B5, SF3B3, SF3B6, SF1, RRM1,
RPS8, RPS4X, RPS3, RPS29, RPS20, RPS19, RPS15, RPS12, RPL5, RPL34, RPL30, RPL19, RPL18A, RPL17, RPL15, RPA3, RGPD6, RAN, PSMD3, PSMD11, PSMA6, PSMA3, PRPF38A, PRPF19, PPIAL4G,
POLR2K, POLR2C, POLR2A, PHB2, PHB1, PCNA, PAFAH1B1, ORC6, NPIPA5, SNU13, NCBP1, NAA38, MED6, MED14, MED11, MAD2L1, LSM3, KIF11, ISCU, IPO11, H2BC15, H2BC7, HINFP, GSPT1, FAM86B1,
EEF1A1, CDC27, BCL2L2-PABPN1, BANF1, AURKB, ANAPC1, ABCE1, RPL13, NUTF2, ANAPC10, CDT1, TUBGCP4, AARS1, POLR3B, RPL21, EIF4A3, SARS1, ESPL1, RPA1, TRMT112, RPL23, MCM5, EEF2, EIF3B, KARS1,
TICRR, SRSF3, RPS11, PUF60, MED31, HSPA9, VCP, UBE2I, RANGAP1, POLD1, NAA50, PSMB4, KIF18A, CKAP5, SRP54, TUBB, LSM7, RPS18, RPL6, HMGCS1, RTF2, PSMA2, VPS28, BIRC5, RPS7,
CDC7, RPSA, RPL3, KIF23, CSE1L, KIN, RPL7, PSMA7, POLR3A, POLR2B, CDK2, COPS5, PSMB3, IGBP1, RRN3, XRCC6, CSNK1A1, SEC61A1, NCBP2, COPS2, HAUS1, NUP93, CRNKL1, RPS21, LSM2,
MED4, ERH, CDC16, RPS15A, PPWD1, RPL11, PRELID3B, RPL10A, SNRPB, DTL, SUPT16H, ACTR10, RPL36, RPS23, CIAO3, HNRNPK, MAGOH, CTDP1, HAUS4, TIMM23, MFAP1, RPL24, PRPF4, YJU2, PAX8,
RPS28, EIF2B5, DYNC1I2, MCM2, DHX9, RUVBL2, PRPF31, PRAMEF6, RACGAP1, RPL32, IMP3, RPL37A, SF3B4, POLR1F, PDCD7, GTF2B, FZR1, ECD, RPL27A, PSMB5, CPSF3, NSL1, RPS13, GTPBP4, COPB2,
HSPD1, RPL12, RPL8, POLR2F, COPS6, DHDDS, WDR1, LSM5, HSPE1, GINS1, RBMX, SNUPN, FBXO5, VIRMA, RPA2, MIS12, YARS1, DDX56, EIF3F, DARS1, POLR2E, RPL26, CCT3, SMG6, EIF4E,
PCBP2, SNRNP200, RCC1, EIF2S3, PRELID1, MCM7, LRR1, MZT1, PFDN6, MED20, WDR33, UPF2, SF3A3, SART3, CCT6A, DDX39B, EIF2B4, PSMB2, GINS4, TUBGCP2, PLGLB2, PRPF8, TOP2A, UFD1, UTP15,
CCNK, CDC23, NUP155, NAPA, ARIH1, PRC1, CARS1, NUP160, USP39, NRF1, UBE2M, GTF2E2, GPKOW, NPLOC4, GRPEL1, PPP1R12A, TOPBP1, TSR2, GINS2, TIMM17A, TBC1D3F, POLR3K, RBX1, SUPT6H, CENPM,
CDK1, NSF, SRSF7, RPAP1, RBBP6, EFTUD2, VARS1, USPL1, SNRNP35, PLK1, CENPA, SKP2, KAT8, CHAF1A, NARS1, PSMD1, SNRNP25, PSMC6, CLP1, DDX3X, DDX5, PSMA5, DDB1, POLR2D, RPL31,
EIF2B2, CHEK1, RRM2, PLK4, ATP6V0C, NEDD1, PAM16, QARS1, LCE1E, WDR43, OPA1, PSMD7, ZBTB35, PSMB1, ZPR1, POLA2, CENPK, FARSB, H2BC9, RPLP2, NUDT21, EXOSC6, AQR, CENPW, PSMD6,
LIN52, PSMD2, BUD23, TARS1, DNAJA3, NUP50, DUT, TUBGCP6, ELL, SNRNP70, ANKLE2, KCMF1, CPSF2, RBM17, GUK1, SCFD1, SF3B2, MED30, TUBGCP3, H2BC3, TUBA1B, MAT2A, NUP88, LSM4, AKIRIN2,
CAPZB, LUC7L3, CCNE1, BUB3, SBDS, UTP4, SNRPD2, WDR25, PMF1, PHAX, PRMT1, U2AF1, SRSF1, IPO13, NOP56, PSMG4, COXFA4, RACK1, MED28, NUBP1, NOP58, ARL2, SNW1, LARS1, POLR3F,
RPL23A, ERCC3, DYNLRB1, RFC4, PSMB7, MCM6, POLR2H, PPIL4, NUS1, CENPN, SNRPG, BYSL, SRBD1, SMG1, MCM3AP, COPZ1, RPS5, CWC22, COPA, PSMC5, USP5, MED17, EXOSC7, CTCF, PSMC3,
DDX54, DDX20, CHAF1B, EPRS1, GPN1, IDH3A, EXOSC4, HNRNPC, EIF3A, H2AC14, BET1, PREB, HAUS7, RPS14, CDC123, DHX15, TXNL4A, PSMD14, RFC5, DONSON, EIF5A, SGO1, NEDD8, SKA3, EIF3D,
ZNF574, SEC61G, FAM32A, RPL18, PSMD13, BRF1, EIF3I, RBMXL1, TRAPPC3, CHMP2A, CCT8, KANSL2, RPL27, DDX10, SIN3A, H2AC16, SKA1, DSN1, NIFK, NKAP, HJURP, KPNB1, CCT2, POLR2L, PCID2,
PRR13, TFIP11, SDE2, POMP, DHX37, SEC13, FARSA, PKMYT1, TAF6, NIP7, MARS1, ZBTB11, ORC1, CSTF3, RPS6, EXOSC8, UBB, SMC4, TRAPPC8, ATP5F1D, STX18, CHMP6, URI1, GTF2F2, GTF2E1,
SRRT, U2AF2, RFC3, GTF2F1, WDR70, CDK9, MAK16, SUGP1, MTREX, EXOSC3, RPL38, TOMM22, BRF2, PSMD4, CDC45, MRPS21, EXOSC2, DAP3, PABPC1, INTS7, PSMA4, RPL4, H3C13, MEPCE, MRPL34,
ETF1, INTS8, HEATR1, MTPAP, GBF1, TNPO3, BCAS2, GGTLC2, PCF11, ARCN1, TUBA1C, UBA6, DDX47, BORA, SNRNP27, LONP1, SNAPC1, RPF2, BMS1, RSL24D1, PPIA, DDX18, CDC26, ALG1L1P, RFC2,
NSA2, TRIM49D1, SENP6, PPP1R7, TSR1, PPP2R1A, ELOC, THOC5, RPS27A, MTBP, CDC5L, NUP98, CCT7, MDN1, DYNC1H1, TINF2, GNL3, PMPCA, POLR1C, CENPE, INTS2, TRNT1, CFLAR, ACTL6A, SPCS3,
ZRSR2, BUD31, RAD17, PNPT1, SAP30BP, HAUS6, TONSL, RBBP5, RPL13A, DBR1, HAUS2, RSL1D1, RHEB, XRCC5, RARS1, PRPF18, PPP1CB, ATP5MG, DIMT1, SFPQ, SF3A2, SKP1, UBA1, RPLP0, MCM10,
INTS11, RNF4, EXOSC5, GARS1, PSMC1, SLC35B1, SPDL1, GINS3, DAD1, LTO1, WDR75, PSMC4, RAE1, FIP1L1, NUP85, SRCAP, PSMC2, GPN2, GPS1, SLU7, YAE1, RNPS1, NAA15, CRCP, AFG3L2,
SEM1, HCFC1, SMC2, POTEI, MED21, HAUS3, SMNDC1, POLD3, INCENP, CDC20, ZCCHC9, NDUFC2-KCTD14, RPL14, RPL37, NRDE2, BIRC6, DTYMK, RPS2, RUVBL1, SRP19, POLR3E, H2BC4, PMF1-BGLAP, TERF1, EIF2S1,
ATP6V1E1, PES1, TOE1, DEFB4A, SSU72, CHERP, RNGTT, ATP2A2, NCAPH, RPS9, INTS4, HNRNPU, CENPL, RIF1, EIF2B3, ATF7, SDAD1, CCDC38, EIF3CL, SDHC, PPP1R8, RRP7A, SSRP1, DCTN2, SNAPC4,
CDC6, TRA2B, POP7, TRAPPC2, BIRC2, NOP16, SPOUT1, CDC42, NUF2, ATP5F1A, ZC3H3, SMARCB1, CCT4, SYMPK, USP17L5, KRTAP4-11, KANSL3, MRPL46, HAUS8, CENPC, RIOK1, NUP133, DDX6, RTEL1, DHX16,
ELP1, CCNH, PRPF40A, LCE1A, GOLGA6A, VPS25, SAP18, DKC1, PHF5A, NAPG, PWP2, PFDN5, TAF1, NSMCE2, CTR9, MRPS10, SMC5, NVL, C12orf75, CHCHD4, TOMM40, GOSR2, NAT10, ZNF207, EAPP,
XRN2, RCL1, AAMP, ATP5F1C, SF3A1, TBCD, ABT1, PFDN2, NOTCH2NLA, PPIL2, MED22, RPL22, NFYB, CCT5, DNAJC17, THAP1, RAD21, WDHD1, BRIX1, DDX59, ALG10, POP1, GTF3C2, PSMA1, HTATSF1,
ALG11, MED27, RPLP1, PRPF6, RRP15, DHX8, ISY1, POLR3C, VARS2, UTP23, ANAPC4, SLC7A6OS, PDRG1, SSX4, ZNF830, ATP6V1D, H2AC15, CENPI, TPR, WWTR1, METTL17, SS18L2, ACLY, CDC73, ZNF407,
RPL7A, SMARCE1, TLK2, ELP3, MRPS14, SETD1A, OGT, TUT1, RBMX2, KRTAP5-6, ALYREF, MED29, FAR2, INTS9, COPS4, LGALS9, TGS1, MCM4, POLR2I, KANSL1, NUP54, SF3B1, POLE, RNF20, PTPN20,
RPS24, PSMG3, MRPL45, UTP20, RNF113A, PNN, RBM25, SBNO1, KRTAP9-4, RTF1, CDCA5, UBTF, FDX2, TUBGCP5, MRPL57, RNPC3, PLRG1, THOC7, CACTIN, ICE1, RPAP2, U2SURP, POLA1, RAD51, EFL1,
KRTAP5-10, POLR1B, TXN, DIS3, RPL35, SLC39A7, GTF3C1, ARGLU1, TFAM, EIF3E, TIMM13, COX19, DHFR, RGPD1, ANAPC2, NPAT, DNTTIP2, TNPO1, TAF12, MRPS31, EIF6, TIMM44, RBM39, BNIP3, MRPS5,
NCAPG, WARS1, RRP9, BDP1, RBM8A, GEMIN8, LYRM4, GEMIN5, TAF10, RPL7L1, TRRAP, RPUSD4, CCDC174, KIF4A, MRPL58, SART1, BTAF1, THOC3, AKR1B15, SMC6, DROSHA, GNL2, ACTR2, ELOB, EFR3A,
MCM3, TPT1, NDC80, ACIN1, TOMM20, GTF2A2, MRPL36, TACC3, ZNF335, SLC30A9, SKA2, GGTLC1, XPO1, PGAM4, EIF2S2, PYROXD1, LCE2A, ANAPC5, TCEAL9, ENY2, SMC1A, COPS8, RAC1, PRPF38B, RPP38,
NAA10, WDR46, ZNG1C, VDAC1, LIN9, POLD2, DPH3, KRTAP5-11, SEC16A, KRTAP5-1, SYF2, LSM6, RHOQ, DCTN5, LSM14A, SMC3, SRPRA, UBE2L3, AP1S2, TRAPPC5, TBL3, NOL10, UTP25, ISCA1, LAS1L,
ELAC2, TAFAZZIN, MRPS11, PDCD11, LTV1, FSAF1, NUP58, THOC1, SCAP, MRPL55, HMGCR, MED19, RPP14, ELP2, HSPA8, NUP35, RPS10, RAD9B, FUBP1, ZC3H13, TP53RK, BUD13, PDPK1, NOL7, FCGR1BP,
MIX23, TRAPPC1, DDX41, ZNF569, GEMIN6, TMEM183A, SSX2, NPM1, SRP9, TARDBP, NGDN, 729574, SLBP, GTF3A, GSTA5, IST1, DGCR8, PISD, BANP, UPF1, ELP4, BUB1B, RPP25L, KMT2B, H2BC11,
IK, ZNG1A, WDR36, BTF3L4, NOP2, DENR, RPAIN, SNAP23, EGR2, TPX2, PRPF3, SMG5, NOSIP, PSMD12, RBM14, MRPL11, ESS2, FAM162A, AHCTF1, RPL35A, DMAP1, ALG2, UBE2NL, CAB39, VCY,
LIMS4, NCOA4, PDCD5, PRIM1, WDR82, INTS3, GPN3, CDK12, MED10, KDM2A, IMP4, WDR5, WBP11, ISCA2, MRPL37, UTP11, ATP5PO, MCRS1, BCLAF1, PPP1R15B, DNAJC19, CDCA8, TIMM9, KNL1, RUMY4,
HSPA5, FCF1, EIF3C, ANKMY2, CFAP298, TTK, CRIPTO, BUB1, EIF5, ORC5, MPHOSPH10, METTL16, PNO1, MRPS25, ZNF559, CNOT7, NOMO1, NOL12, NUP205, NLE1, MRPS33, ATP5PD, E4F1, CTU1, UBE2S,
BRD4, NUDT4, SPDYE1, ATP6V0D1, LCE2C, AGAP6, STIL, MRPL32, YJU2B, RANBP2, NUCLEOLIN, NUP62, MRPL38, SNRNP48, ERCC2, NELFCD, SCD, TANGO6, KRT86, EWSR1, UBAP1, AP3S1, FBXW7, CPSF1, PTCD3,
ZNF705D, HNRNPA2B1, DDX52, MRPL54, NOL8, SANBR, CDAN1, TUBG2, SDHB, SUDS3, FMC1-LUC7L2, PPP1R10, WDR3, MRPL39, MTOR, UBE2D3, HNRNPH1, RABGGTB, SURF6, MRPL24, SRP68, GTF2A1, WDR12, FTSJ3, PRDM10,
DCTN6, DNAJA1, NUP214, RPP40, ATP6V1G1, C6orf89, AADAT, TIMELESS, DDX46, SELENOK, HNRNPL, TMEM242, ANAPC11, NUMA1, SLC7A1, SEH1L, TRAPPC11, NUP153, MRPL41, CHD4, MRPS28, APC, H2BC12, EIF3M, MRPL23,
INTS1, KRTAP9-2, ERVW-1, LCE2D, CERS5, ZNF486, UTP18, NRBF2, HAUS5, CENPT, PARL, RICTOR, OIP5, AURKA, SRSF6, USP10, H2BC13, SPIN2A, PRKRA, PPP4C, RBM22, POTEM, SNAPC3, MFN2, LMNB1,
GTF2IRD2B, PRAC1, AARS2, NOC4L, LIN54, YBX1, PTPN11, CLEC18B, BARD1, ABCF1, NFYC, PRPF39, CDK11A, SUGT1, MYBL2, ARID2, DUXA, TAF1D, USP37, NOL6, LARP4, SPANXN4, RBM44, MATR3, SMS,
MT1E, ALDH9A1, NOP14, DCTN3, TRIM48, PHYHD1, RRP1, CCDC59, TTF1, XPR1, YWHAE, SRRM1, DRD5, ATP6V1A, PCBP1, SKAP2, POM121C, CSNK2B, RBM48, AOAH, RBM19, CENATAC, RAD1, PIP5K1A, CDK7,
DDX23, CTNNBL1, AIFM1, LMOD1, SASS6, ETFRF1, RABGGTA, ODF1, LCE1F, DCPH1, MRPL17, COX7C, MMS22L, GEMIN4, IPO7, SPCS2, PRKAG1, MED7, ATP5PF, TSG101, DDOST, CUL3, MED18, NBPF4, IDI1,
POTEJ, H2AC6, REP15, USP1, LETM1, COX17, MED9, CDC40, VEZF1, RMP64, MIS18BP1, TWF1, DNM2, ZNF431, MICOS10, HMGA1, GEMIN7, CPSF6, TCP1, TRIM37, KRTAP4-8, RAMAC, COQ4, CLSPN, LUC7L2,
DNM1L, IQCB1, SOD1, KRTAP4-7, TRIAP1, CD3D, PTPN23, EIF1AY, DHX30, EIF1AD, INO80, PPP1R2, NUP107, SAMM50, CCDC144A, TAS2R46, DNAJC8, ATP5MGL, COPE, ARHGAP11A, NMD3, AK4, ACAP2, SRSF10, CARS2,
SMARCA5, ZNF705G, RBM10, CRKL, ISG20L2, SDHD, IL3, SLC9B1, MRPL4, SON, TRMT11, PRAMEF5, PPP1R14B, C18orf32, DSCR4, WDR18, GOLT1B, MPHOSPH6, ADSL, LAMTOR3, EIF5B, ATP6AP2, UTP14A, PPP1R11, NDUFS5,
XRCC4, COPG1, CFC1, CFL1, NIT2, MED26, HIBCH, CEP192, SGCD, WNT6, DDX21, ATXN10, KCNH5, CLTC, NDUFA1, URB2, ALKBH1, DHFR2, ARMC7, MRPS18A, CHMP5, TRMT5, ZMAT5, VPS72, H2BC8,
GRSF1, BMAL1, NOL9, C9orf85, SRFBP1, PDZD9, PITRM1, RTTN, MOB4, VPS37A, AP2M1, RNMT, PFDN1, RNF128, TRMT10C, FFAR2, EBNA1BP2, KAT7, ARPC4, RNF207, KRTAP5-5, TCOF1, TRIM49, NUDT10, MRPS26,
CIAPIN1, NDUFB3, CLCC1, KRT8, LGI1, TAF2, ACTR6, GPX4, RPAP3, CYSLTR2, DICER1, ALDOA, BRPF1, KRTAP5-3, GNL3L, P4HA1, RAD9A, CEP290, MRPL28, KRTAP12-4, MRPL35, CIAO2B, GMPS, UBE2V1, H2AC17,
UBE2N, GAK, APLP1, SNX14, LIMS3, RPF1, ELF2, POLE2, ARF4, DEFB105B, TBP, TRIM61, XAGE3, NDUFC2, NDUFB7, FANCI, ARPP19, NDUFAF2, NFYA, CD9, MRPL10, HMCN1, RBL1, CHKA, KRT31,
MRPL43, NDUFAF1, UBC, PTRH2, TOP1, GATAD1, ATP5F1B, RINT1, POP5, LRFN1, ARMC10, LSM11
